CPC012 MCF7 24H-BRD-K21165668-10.0
Homo sapiens, Enrichr library LINCS L1000 Chem Pert

Set type: genes differentially expressed after treatment with a drug or compound
Resource: https://clue.io/

Up-regulated or higher (34):
AAK1 AASS AGRN AOX1 ARHGAP19 ARHGAP22 CCND2 CEP104 CEP76 CHD5 CLCNKB DIMT1 DNTTIP2 EDA EIF4B EPB41L1 EPS8L1 ESR1 INPP5B KLHL27 L1CAM LIG3 MTMR1 NPTN OGFOD2
PLA2G2E PPP1CA PPP2R5D PTMA STUM TDRD3 ULK2 WFDC8 ZWINT

Down-regulated or lower (24):
- EFCAB14 (EF-hand calcium binding domain 14)
- STAT5B (signal transducer and activator of transcription 5B)
- NTRK2 (neurotrophic receptor tyrosine kinase 2)
- GATA3 (GATA binding protein 3)
- EIF4A1 (eukaryotic translation initiation factor 4A1)
- ABCD1 (ATP binding cassette subfamily D member 1)
- HADHA (hydroxyacyl-CoA dehydrogenase trifunctional multienzyme complex subunit alpha)
- EEF1D (eukaryotic translation elongation factor 1 delta)
- TIMM17B (translocase of inner mitochondrial membrane 17B)
- CETN3 (centrin 3)
- ZNF862 (zinc finger protein 862)
- ZNF451 (zinc finger protein 451)
- FAM13A (family with sequence similarity 13 member A)
- TNIP1 (TNFAIP3 interacting protein 1)
- DHRS12 (dehydrogenase/reductase 12)
- DECR1 (2,4-dienoyl-CoA reductase 1)
- JMJD6 (jumonji domain containing 6, arginine demethylase and lysine hydroxylase)
- GNPDA1 (glucosamine-6-phosphate deaminase 1)
- PSME2 (proteasome activator subunit 2)
- TMEM258 (transmembrane protein 258)
- CALCOCO1 (calcium binding and coiled-coil domain 1)
- CD47 (CD47 molecule)
- LHX1 (LIM homeobox 1)
- DPP4 (dipeptidyl peptidase 4)
